# CPC013 MCF7 6H-BRD-K63068307-10.0

Organism: Homo sapiens
Source: Enrichr library LINCS L1000 Chem Pert
Set type: genes differentially expressed after treatment with a drug or compound
Resource: https://clue.io/

Up-regulated or higher (30):
FBXO11, AGER, MARS1, GRIK1, ALMS1, RASA1, PKLR, CCNF, NPRL3, NFIB, ENTREP3, CCNA2, CD4, CAPN10, TLCD3A, APRT, CAPN1, CCND2, GABBR2, DECR2, GTF2H3, BIRC2, EPB41L2, H1-10, EBP,
PDE4DIP, ARHGAP35, SMNDC1, WIPI1, MFNG

Down-regulated or lower (29):
AASS ADRA1A AP1M2 ASB4 ATG9A BDH2 COX7C CPA2 CPOX DPP6 EED ETV3 FMO2 FUT9 GNL3L HFE HSPH1 IL16 KLHL21 MELK NREP RBKS TIMM9 TNFRSF4 TPI1
TUBB6 YRDC ZNF586 ZNF821
